Organism: Homo sapiens
Source: Harmonizome dataset CMAP Signatures of Differentially Expressed Genes for Small Molecules
Set type: small molecule perturbation
Association: gene-small molecule associations by differential expression of gene following small molecule perturbation
Measurement: gene expression by microarray

Increased expression (98):
ACSBG1, ADAM7, AGXT, AHCYL1, BMPR1B, BTN2A2, CACNB1, CALCRL, CAMK2B, CCL23, CCR9, CD6, CLCF1, CPS1, DBT, DCLK2, DDX28, DLK2, DMRT1, DNASE1L2, DRD5, EDN1, EFHC2, EFNB1, ELMO1,
EN2, ENTPD3, FCGR2C, FGF2, FLI1, FLOT1, FOXE1, GAD2, GAS7, GFER, GPER1, GPR20, GRM1, GYG2, HSD17B3, ICOSLG, IFNA5, IGLJ3, INPP5B, ITPR3, KCNN1, KLF12, KLHL29, KRT17, KRT8,
L3MBTL1, LLGL1, LTBP2, LZTS3, MAF, MAFF, MAPK7, MAPRE2, MARK4, MED25, MID1, MINK1, MRTFA, MST1, MYO9B, NAA11, NEUROD4, NHERF2, NOL12, NRL, OBSL1, OGG1, PCDHGA8, PRDM12, PSG6,
PXDC1, RAB3B, RAD52, RHAG, RIMS3, RPL35A, SCNN1A, SECTM1, SLC30A10, SLC6A2, SLCO2A1, SMYD2, SPPL2B, STS, TAGLN3, TMPRSS6, TNFRSF25, TSNAXIP1, TTC39A, UPF3A, WDR62, ZFAND5, ZNF862

Decreased expression (97):
ABCB8, ADAMTS12, AIRE, ARHGEF17, ARR3, B3GALT4, BAGE, CACNA1H, CD53, CD82, CDC42EP1, CENPO, CFAP70, CGA, CHM, CNPY4, CPPED1, CRIP1, CUZD1, DNMT3A, DYSF, EMSY, ERN1, ERN2, FAM110B,
FBXO2, FBXO4, FGF23, FRMD1, GABRR2, GFI1, GNAZ, GNB1L, GSTT4, H2AC15, H4C5, HERC5, HIRA, HMOX1, HOXB2, HOXC5, HOXC8, IBSP, IL12RB1, IL18, INPP5J, ITM2C, KCNIP1, KCNK15, KCTD17,
KLRG1, KPNA5, LRP3, MAGEA5P, MBNL3, MRPL41, MYO1E, NEURL1, NPIPB3, NPY4R, NRSN2, ODAD2, ONECUT2, OSGIN1, OSMR, PADI1, PDE6B, PRELID3A, PRF1, RELN, RIGI, RNF125, RPS14P3, S100A2, SCUBE2,
SH3TC1, SLC2A8, SLC5A5, SLC7A2, STEAP4, SULT1B1, TBKBP1, TENT5C, TM6SF1, TMC7, TMEM165, TMEM209, TNFRSF14, TRPC5, TRPV1, URM1, VPS9D1, VSIG10, XDH, ZBTB48, ZFP37, ZNF606

Set: sulfamethoxypyridazine-3609
